Organism: Rattus norvegicus
Source: Enrichr library DrugMatrix
Set type: genes differentially expressed in rat or human cells and tissues after a compound
Resource: https://ntp.niehs.nih.gov/drugmatrix/

Up-regulated or higher (270):
Nlgn2, Dram2, Penk, Gfpt2, Ccl2, Wbp2, Pdlim3, Cox8b, Dapk1, Ppp1r18, Srsf5, Zfp638, Dhrs7c, Fyttd1, Tgoln2, Stat3, Rps15, Ctla2a, Tmed2, Spop, Col4a1, Ldaf1, Tln1, Plec, Lmod2,
Ndufb10, Alas1, Ak3, Hspb8, Decr1, Ldhb, Hspa5, Myl3, Rps6, Retreg1, Ifrd1, Gmpr, Stk10, Prkar1a, Acacb, Id1, Pde4b, Actn2, Rps3a, Myh9, Tpt1, Atp5mf, Hspa8, Clic5, Rps19,
Arhgap44, Jam2, Ccn2, Pabir1, Ptp4a3, Mast4, Hnrnpm, Hipk1, Hrc, Acox1, Pdk2, Rapgef5, Junb, Hspb7, Hrg, Tob2, Man1c1, RGD1561181, Zfp36, Pts, Adora3, Cpt1b, Pdk1, Ppfibp1, Csrp3,
Hsd17b10, Hspb6, Pmpca, Chchd3, Pnpla2, Rps17, Dusp11, Tpm1, Rpl32, Shank3, Golga4, Chd7, Ier2, Zfp36l2, Hprt1, Sesn1, Klf4, Lgals3, Mypn, Ndufs6, Notch1, Slc4a3, Zc3h15-ps3, Baiap2, Spsb1,
Hypk, Pkp2, Stt3b, Enc1, Rrad, Sult1a1, Use1, Hectd1, Spcs3, Pdlim1, Fam107a, Cox6a2, Cpd, Resf1, Ifngr1, Rab11b, Trim72, Txnip, Arap1, Cyp4b1, Hmgb1, Herpud1, Tmem65, Vegfa, Atp5f1a,
Rbm39, Bag3, Slain2, Gnai3, Fabp4, Sik1, Fkbp5, Col5a3, Pecr, Rpl29, Tnnt2, Nop10, Eif5, F3, Pde4dip, Hadhb, Nnt, Golm1, Dot1l, Ndufa5, Cidea, Etfb, Irf2bpl, Mtus1, Cd63,
Pdk4, Cdv3l1, Dennd5a, Asic3, Ybx1, Ldb3, Bri3, Qki, P2rx5, Eif4a1, Son, Hmox1, Cs, Glul, Fmc1, Rpl23, Mxd4, Tpm4, Txlnb, Pln, Col6a1, Kcna2, Uqcrh, Lmcd1, Rps7-ps20,
Trib1, Pecam1, Arrdc2, Ivns1abp, Acta2, Egr1, Adprhl1, Fam120a, Xirp1, Cblb, Lamb2, Fgl2, Pdia3, Slc12a7, Plat, Folr1, Akap12, Perp, Fam111a, Rd3l, Eif4ebp1, Slc25a3, Bag1, Slc4a1ap, Glod5,
Dsp, Cxcl1, Rpl10, Nfe2l1, Fhl1, Vps25, Map2k5, Lrg1, Adamts9, Atf3, Cebpd, Adamts1, Cdkn1a, Tcp11l2, Mylk3, Cd36, Ttc7b, Ptgr1, Tnrc6a, Abra, Gpihbp1, Tnfrsf12a, Cryab, Popdc2, Ece1,
Depp1, Git1, Tmem252, Tnfsf12, Tnni3, Psma6, Dab2ip, Ckm, Tgm2, Btg2, Cmbl, Tsc22d3, Ppp1cb, Sertad1, Mybpc3, Gadd45a, Ehd2, Sh2d3c, Mfn1, Cox5a, Spry1, Anxa5, Cstb, Klf9, RGD1564906,
Spag9, Inhbe, Per1, Lyve1, Ugp2, Fth1, Nme2, Acat1, Med1, Acsl1, Srsf11, Phlda1, Esam, Sparcl1, Fos, Chpt1, Vegfb, Atp5mc2, Mmrn2, Fam162a

Down-regulated or lower (330):
Acaa2, Acad8, Acads, Acadvl, Acta1, Adamtsl4, Afg3l2, Agl, Akr1a1, Alas2, Amfr, Amhr2, Anapc11, Ankmy2, Ap1s2, Apln, Arid2, Arl2bp, Atp5f1c, Atp5f1d, Atp5mc1, Atp5mc3, Atp5pb, Babam2, Bckdhb,
Bckdk, Bmal1, Bnip3l, Bpgm, Bpnt1, Btbd1, Bzw2, C1qbp, C20h6orf136, C7h8orf82, Ca3, Calm2, Calm3, Casq1, Casq2, Cavin2, Cavin3, Cbx6, Ccdc80, Ccl6, Ccnd2, Ccng1, Cd1d1, Cd74, Cdc42,
Cdc5l, Cdipt, Cdkn2c, Cfap20, Cggbp1, Ciapin1, Cipc, Cisd1, Clns1a, Clu, Coa5, Col4a5, Cops9, Coq7, Cox10, Cox14, Cox7a2l, Cox7b, Csde1, Ctnnal1, Cxxc5, Cycs, Dcn, Dctn5, Ddi2,
Ddit4l, Dhrs1, Dhrs11, Dlat, Dlc1, Dnajc15, Dnpep, Doc2g, Dus1l, Dync1li2, Dynll1, Dyrk2, Echs1, Eif5b-ps1, Eln, Fars2, Fbln5, Fbxw5, Fhl2, Fuom, G0s2, Gja1, Gnb1, Gpc1, Gpx3,
Grn, Guk1, H1f0, Habp4, Hacd1, Hadh, Hbs1l, Hcfc1r1, Hhatl, Higd2a, Hopx, Hsbp1, Hspe1, Htra1, Id3, Igfbp5, Immt, Ing4, Inha, Ip6k1, Iqsec2, Irf7, Irx4, Itga7, Itgb1bp2,
Itm2c, Itpa, Ivd, Kansl2, Kdelr1, Kgd4, Khk, Klc4, Pnp, Kmt5a, Lage3, Lamp1, Lamtor1, Lamtor2, Lamtor3, Ldha, Ldhal1, Lgals1, Lgals3bp, Lias, LOC100910558, LOC100910973, LOC690109, Lrpprc, Ltbp4,
Lypla2, Macrod1, Maf1, Mat2b, Mbd3, Mdh1, Med10, Mfn2, Micos10, Miga2, Mims1, Mknk1, Mlip, Mmp15, Mpc1, Mpnd, Mrfap1, Mrpl10, Mrpl15, Mrpl16, Mrpl28, Mrpl41, Mrps12, Mrps16, Mrps24,
Mrps25, Mrps30, Mrps35, Mrps7, Mrps9, Msrb1, Mtch2, Myadm, Nap1l4, Ndufa10l1, Ndufa3, Ndufaf8, Ndufb11, Ndufb5, Ndufb7, Ndufb8, Ndufs7, Nedd8, Nfe2l2, Nfib, Ngdn, Nid2, Nit1, Npc2, Nrep,
Ntmt1, Nudt4, Obscn, Otud4, Pacc1, Park7, Pcbp1, Pcca, Pcmtd2, Pcolce, Pdcd6ip, Pdp1, Pgam1, Pgk1, Pgm2, Phpt1, Pitpnb, Pkig, Pla2g5, Plekhf1, Plpp3, Pmm2, Pmvk, Pnrc2, Polr2g,
Ppa1, Ppif, Ppp1r14c, Ppp2ca, Prdx2, Prph, Psmb3, Psmd13, Psme1, Psme2, Ptgis, Ptgr2, Puf60, Rarres2, Retsat, RGD1561639, Rhot1, Rnf10, Rnf114, Rnpep, Rpl39, Rpl6, Rps20, Rps8, Rsad2,
RT1-Da, Rtl8a, Scn7a, Scoc, Scp2, Sdhb, Sdhd, Selenof, Septin4, Serf2, Serp1, Sert1, Sf3b2, Sgcb, Sh3bgr, Slc38a2, Sln, Smad5, Smap2, Snrnp27, Snw1, Sod2, Sorbs1, Sparc, Spink8,
Sptbn1, St3gal5, St3gal6, Stmn1, Stn1, Sts, Sub1, Sumo3, Taldo1, Tcp1, Tfrc, Tigar, Timm13, Timm17a, Timm21, Tjp1, Tle5, Tmcc2, Tmed10, Tmed7, Tmem134, Tmem147, Tmem14c, Tmem204, Tmem256,
Tmem38a, Tmem50b, Tmem80, Tomm22, Tpd52l1, Tpm2, Tppp3, Trappc2, Trim35, Tsc22d4, Tsen34, Tspan3, Tubb4b, Tubb5, Ube2j2, Ubl3, Ubqln1, Ucp1, Ucp2, Uqcrc2, Vim, Wdr13, Wdr83os, Wls, Wsb2,
Xpo7, Ybx3, Ywhah, Zfp330, Zfp36l1

Gene list: Trihexyphenidyl-588 mg/kg in CMC-Rat-Heart-3d
